CPC014 MCF7 6H-BRD-K68174511-10.0
Homo sapiens, Enrichr library LINCS L1000 Chem Pert

Set type: genes differentially expressed after treatment with a drug or compound
Resource: https://clue.io/

Up-regulated or higher (166):
AAMDC, ABO, ACTB, ADCYAP1, ADH5, ADNP, AK2, AMACR, ANGPT2, ANK1, ANKRD10, AOX1, APRT, AQP5, ARF6, ATN1, AXL, BAIAP2, BCL7A, BHLHE40, BLCAP, BMP7, BTBD2, BTN3A2, BZW2,
C11orf71, C1orf54, C2CD5, C6orf15, CACNA1D, CACNG4, CACNG5, CAPN10, CARD8, CARMIL1, CBLL1, CCDC59, CCL25, CCND2, CCNH, CCR9, CCT6A, CD47, CDC45, CDC5L, CDKL5, CENPF, CEP164, CFH, CFP,
CGGBP1, CHD4, CHN2, CHRM3, CHST2, CIAO3, CNPPD1, COL1A1, COMMD8, CR2, CREB1, CRTC1, CRYZ, CSHL1, CSTF2T, CYB561, CYB5R4, CYBB, CYLD, CYP4F2, DACT1, DCTN2, DCUN1D4, DHTKD1, DKK3,
DLG5, DPM2, DPY19L1, DSTN, ECD, EDA, EDEM2, EGFR, EHD2, EI24, ELAC2, EPHA3, ERAP1, ESR1, FAM13B, FAM20B, FASTKD2, FGFBP1, FUS, GAA, GARRE1, GCFC2, GNL3L, GNLY, GPER1,
GPR107, GREM2, GRIN2A, GTPBP1, GZMA, HACD3, HFE, HIPK3, HMGXB4, HPRT1, HSD17B10, HSF1, HSPA1A, HTRA2, HTT, INE1, KCNK1, KCNQ1, KIAA0753, KIF15, KLHDC8A, LAP3, LINC00597, LSR, MINDY2,
MISP, NIPSNAP1, NISCH, NPHP4, NPRL3, NR1I2, NVL, OPCML, OPHN1, OXCT1, PAPPA, PGM5, POU5F1P4, PPCDC, PPP1R17, PRCP, PRDM14, PRG4, PROS1, PRR14, PSMA7, PSMB1, PSMB5, PSRC1, PWP1,
RASGRF1, RASGRP2, REG1CP, RHO, RIN1, SMNDC1, SORBS3, SRSF11, TLCD3A, TRIM13, TTC28, UBL4A, UTP25, VAPB, YWHAQ, ZBTB3

Down-regulated or lower (115):
- CACNB1 (calcium voltage-gated channel auxiliary subunit beta 1)
- DAP (death associated protein)
- TMEM258 (transmembrane protein 258)
- ING1 (inhibitor of growth family member 1)
- INO80B (INO80 complex subunit B)
- IKBKE (inhibitor of nuclear factor kappa B kinase subunit epsilon)
- CHMP6 (charged multivesicular body protein 6)
- FKBP4 (FKBP prolyl isomerase 4)
- ANO10 (anoctamin 10)
- COPB2 (coat protein complex I subunit beta 2)
- ISOC1 (isochorismatase domain containing 1)
- GPR176 (G protein-coupled receptor 176)
- DTX3 (deltex E3 ubiquitin ligase 3)
- QTMAN (queuosine-tRNA mannosyltransferase)
- DNAJC4 (DnaJ heat shock protein family (Hsp40) member C4)
- TUBB6 (tubulin beta 6 class V)
- ADCK2 (aarF domain containing kinase 2)
- PLSCR1 (phospholipid scramblase 1)
- ACAA1 (acetyl-CoA acyltransferase 1)
- ADRB2 (adrenoceptor beta 2)
- GFRA3 (GDNF family receptor alpha 3)
- TEDC2 (tubulin epsilon and delta complex 2)
- CDC14B (cell division cycle 14B)
- IGFBP1 (insulin like growth factor binding protein 1)
- AOAH (acyloxyacyl hydrolase)
- CD2BP2 (CD2 cytoplasmic tail binding protein 2)
- TRMO (tRNA methyltransferase O)
- GABPB1 (GA binding protein transcription factor subunit beta 1)
- PROM1 (prominin 1)
- PRB1 (proline rich protein BstNI subfamily 1)
- LILRA6 (leukocyte immunoglobulin like receptor A6)
- HUNK (hormonally up-regulated Neu-associated kinase)
- CCL19 (C-C motif chemokine ligand 19)
- PSMC6 (proteasome 26S subunit, ATPase 6)
- KERA (keratocan)
- ANXA11 (annexin A11)
- FRS3 (fibroblast growth factor receptor substrate 3)
- ADH5 (alcohol dehydrogenase 5 (class III), chi polypeptide)
- AMPD1 (adenosine monophosphate deaminase 1)
- AANAT (aralkylamine N-acetyltransferase)
- SATB1 (SATB homeobox 1)
- CSGALNACT2 (chondroitin sulfate N-acetylgalactosaminyltransferase 2)
- ATXN2L (ataxin 2 like)
- DYNLL1 (dynein light chain LC8-type 1)
- CNOT4 (CCR4-NOT transcription complex subunit 4)
- NALF2 (NALCN channel auxiliary factor 2)
- ARHGAP25 (Rho GTPase activating protein 25)
- KRT31 (keratin 31)
- BCL6 (BCL6 transcription repressor)
- GIP (gastric inhibitory polypeptide)
- TRMT5 (tRNA methyltransferase 5)
- IFNW1 (interferon omega 1)
- PFKL (phosphofructokinase, liver type)
- CACNA1I (calcium voltage-gated channel subunit alpha1 I)
- ZNF148 (zinc finger protein 148)
- CHD3 (chromodomain helicase DNA binding protein 3)
- DOCK6 (dedicator of cytokinesis 6)
- COASY (Coenzyme A synthase)
- GUCY1A2 (guanylate cyclase 1 soluble subunit alpha 2)
- CASK (calcium/calmodulin dependent serine protein kinase)
- XRCC4 (X-ray repair cross complementing 4)
- HLTF (helicase like transcription factor)
- HLF (HLF transcription factor, PAR bZIP family member)
- HGS (hepatocyte growth factor-regulated tyrosine kinase substrate)
- BRD3 (bromodomain containing 3)
- NUSAP1 (nucleolar and spindle associated protein 1)
- AFF1 (ALF transcription elongation factor 1)
- IGSF3 (immunoglobulin superfamily member 3)
- TXNL4B (thioredoxin like 4B)
- LAMA3 (laminin subunit alpha 3)
- CHD7 (chromodomain helicase DNA binding protein 7)
- REX1BD (required for excision 1-B domain containing)
- DOC2B (double C2 domain beta)
- DOK4 (docking protein 4)
- GMDS (GDP-mannose 4,6-dehydratase)
- KIF5C (kinesin family member 5C)
- TMEM156 (transmembrane protein 156)
- CXCL9 (C-X-C motif chemokine ligand 9)
- ALOX5 (arachidonate 5-lipoxygenase)
- EED (embryonic ectoderm development)
- INF2 (inverted formin 2)
- HOXB8 (homeobox B8)
- FGF2 (fibroblast growth factor 2)
- PPP2R5D (protein phosphatase 2 regulatory subunit B'delta)
- TALDO1 (transaldolase 1)
- BBIP1 (BBSome interacting protein 1)
- JMJD7 (jumonji domain containing 7)
- ALAD (aminolevulinate dehydratase)
- DUSP14 (dual specificity phosphatase 14)
- ABCD2 (ATP binding cassette subfamily D member 2)
- RAI14 (retinoic acid induced 14)
- MCOLN1 (mucolipin TRP cation channel 1)
- OR10J1 (olfactory receptor family 10 subfamily J member 1)
- GPC4 (glypican 4)
- TANC2 (tetratricopeptide repeat, ankyrin repeat and coiled-coil containing 2)
- TSPAN3 (tetraspanin 3)
- AMPD2 (adenosine monophosphate deaminase 2)
- CHI3L1 (chitinase 3 like 1)
- PTPN13 (protein tyrosine phosphatase non-receptor type 13)
- FSCN3 (fascin actin-bundling protein 3)
- ELP5 (elongator acetyltransferase complex subunit 5)
- GFPT1 (glutamine--fructose-6-phosphate transaminase 1)
- IGF2R (insulin like growth factor 2 receptor)
- YRDC (yrdC N6-threonylcarbamoyltransferase domain containing)
- COX7C (cytochrome c oxidase subunit 7C)
- DTX2 (deltex E3 ubiquitin ligase 2)
- DNAH17 (dynein axonemal heavy chain 17)
- DHRS2 (dehydrogenase/reductase 2)
- ATP5MJ (ATP synthase membrane subunit j)
- CYLC1 (cylicin 1)
- CXCR4 (C-X-C motif chemokine receptor 4)
- ABCG1 (ATP binding cassette subfamily G member 1)
- GNG12 (G protein subunit gamma 12)
- ASGR1 (asialoglycoprotein receptor 1)
- RAB3GAP1 (RAB3 GTPase activating protein catalytic subunit 1)
